0175029-0000-4716
Homo sapiens, Harmonizome dataset CMAP Signatures of Differentially Expressed Genes for Small Molecules

Set type: small molecule perturbation
Association: gene-small molecule associations by differential expression of gene following small molecule perturbation
Measurement: gene expression by microarray

Increased expression (100):
- ACTA2 (actin alpha 2, smooth muscle)
- ACTG2 (actin gamma 2, smooth muscle)
- APOLD1 (apolipoprotein L domain containing 1)
- AQP3 (aquaporin 3 (Gill blood group))
- ARNT (aryl hydrocarbon receptor nuclear translocator)
- ATF3 (activating transcription factor 3)
- ATP5F1C (ATP synthase F1 subunit gamma)
- BHLHE40 (basic helix-loop-helix family member e40)
- BLNK (B cell linker)
- BTG2 (BTG anti-proliferation factor 2)
- CALU (calumenin)
- CCDC186 (coiled-coil domain containing 186)
- CCDC88C (coiled-coil and HOOK domain protein 88C)
- CCNG2 (cyclin G2)
- CCNT2 (cyclin T2)
- CD59 (CD59 molecule (CD59 blood group))
- CDKN1A (cyclin dependent kinase inhibitor 1A)
- CLEC4A (C-type lectin domain family 4 member A)
- CLK1 (CDC like kinase 1)
- CNOT4 (CCR4-NOT transcription complex subunit 4)
- CYP1A1 (cytochrome P450 family 1 subfamily A member 1)
- DDIT4 (DNA damage inducible transcript 4)
- DDN (dendrin)
- DIS3 (DIS3 exosome endoribonuclease and 3'-5' exoribonuclease)
- EDRF1 (erythroid differentiation regulatory factor 1)
- EPHA2 (EPH receptor A2)
- FAM120C (family with sequence similarity 120 member C)
- FAS (Fas cell surface death receptor)
- FBXW7 (F-box and WD repeat domain containing 7)
- FOSL1 (FOS like 1, AP-1 transcription factor subunit)
- FUBP1 (far upstream element binding protein 1)
- GADD45A (growth arrest and DNA damage inducible alpha)
- GLRX3 (glutaredoxin 3)
- GLYR1 (glyoxylate reductase 1 homolog)
- GNAQ (G protein subunit alpha q)
- GPR87 (G protein-coupled receptor 87)
- H2AC6 (H2A clustered histone 6)
- H2BC10 (H2B clustered histone 10)
- H2BC17 (H2B clustered histone 17)
- H2BC21 (H2B clustered histone 21)
- H2BC4 (H2B clustered histone 4)
- H2BC5 (H2B clustered histone 5)
- H2BC6 (H2B clustered histone 6)
- H2BC7 (H2B clustered histone 7)
- H2BC8 (H2B clustered histone 8)
- H2BC9 (H2B clustered histone 9)
- H3C2 (H3 clustered histone 2)
- IFI27 (interferon alpha inducible protein 27)
- IFI6 (interferon alpha inducible protein 6)
- IFNGR1 (interferon gamma receptor 1)
- IP6K2 (inositol hexakisphosphate kinase 2)
- KITLG (KIT ligand)
- KLHL20 (kelch like family member 20)
- LIF (LIF interleukin 6 family cytokine)
- LIMK2 (LIM domain kinase 2)
- LOC157562
- MDM2 (MDM2 proto-oncogene)
- MIR22HG (MIR22 host gene)
- MR1 (major histocompatibility complex, class I-related)
- MTHFR (methylenetetrahydrofolate reductase)
- NFYA (nuclear transcription factor Y subunit alpha)
- NGDN (neuroguidin)
- NHLH2 (nescient helix-loop-helix 2)
- NME5 (NME/NM23 family member 5)
- NR3C1 (nuclear receptor subfamily 3 group C member 1)
- PARD6B (par-6 family cell polarity regulator beta)
- PDPR (pyruvate dehydrogenase phosphatase regulatory subunit)
- PIK3IP1 (phosphoinositide-3-kinase interacting protein 1)
- PIK3R3 (phosphoinositide-3-kinase regulatory subunit 3)
- PLEKHS1 (pleckstrin homology domain containing S1)
- PML (PML nuclear body scaffold)
- PPP4R3A (protein phosphatase 4 regulatory subunit 3A)
- PRDM2 (PR/SET domain 2)
- PVT1 (Pvt1 oncogene)
- QKI (QKI, KH domain containing RNA binding)
- RBM15 (RNA binding motif protein 15)
- RPS2 (ribosomal protein S2)
- RTCA (RNA 3'-terminal phosphate cyclase)
- SAMSN1 (SAM domain, SH3 domain and nuclear localization signals 1)
- SERPINB5 (serpin family B member 5)
- SERPINF1 (serpin family F member 1)
- SESN1 (sestrin 1)
- SFPQ (splicing factor proline and glutamine rich)
- SLC30A1 (solute carrier family 30 member 1)
- SLC7A2 (solute carrier family 7 member 2)
- SMIM7 (small integral membrane protein 7)
- SUSD6 (sushi domain containing 6)
- TEF (TEF transcription factor, PAR bZIP family member)
- TMEM183A (transmembrane protein 183A)
- TNFRSF10B (TNF receptor superfamily member 10b)
- TRAF4 (TNF receptor associated factor 4)
- TTC38 (tetratricopeptide repeat domain 38)
- TXNIP (thioredoxin interacting protein)
- UTP25 (UTP25 small subunit processome component)
- ZMAT3 (zinc finger matrin-type 3)
- ZNF337 (zinc finger protein 337)
- ZNF675 (zinc finger protein 675)
- ZNF750 (zinc finger protein 750)
- ZNF767P (zinc finger family member 767, pseudogene)
- ZRSR2P1 (ZRSR2 pseudogene 1)

Decreased expression (99):
- RBL1 (RB transcriptional corepressor like 1)
- ZBTB3 (zinc finger and BTB domain containing 3)
- NOC3L (NOC3 like DNA replication regulator)
- EXOSC9 (exosome component 9)
- MEPCE (methylphosphate capping enzyme)
- MEIS1 (Meis homeobox 1)
- LPAR2 (lysophosphatidic acid receptor 2)
- RIBC2 (RIB43A domain with coiled-coils 2)
- ESPL1 (extra spindle pole bodies like 1, separase)
- DIP2C (DIP2 acetate--CoA ligase C (putative))
- HDAC4 (histone deacetylase 4)
- KIZ (kizuna centrosomal protein)
- MAVS (mitochondrial antiviral signaling protein)
- TIPIN (TIMELESS interacting protein)
- BRCA2 (BRCA2 DNA repair associated)
- CENPB (centromere protein B)
- TMEM268 (transmembrane protein 268)
- RAD51AP1 (RAD51 associated protein 1)
- PGP (phosphoglycolate phosphatase)
- RIOX1 (ribosomal oxygenase 1)
- NALF2 (NALCN channel auxiliary factor 2)
- RFWD3 (ring finger and WD repeat domain 3)
- KIF11 (kinesin family member 11)
- WDR5B (WD repeat domain 5B)
- HSPA2 (heat shock protein family A (Hsp70) member 2)
- RAPGEFL1 (Rap guanine nucleotide exchange factor like 1)
- ZC3H3 (zinc finger CCCH-type containing 3)
- MTCL1 (microtubule crosslinking factor 1)
- FOXK2 (forkhead box K2)
- PLEKHO1 (pleckstrin homology domain containing O1)
- RFTN1 (raftlin, lipid raft linker 1)
- SLC10A3 (solute carrier family 10 member 3)
- ARMCX5 (armadillo repeat containing X-linked 5)
- VANGL1 (VANGL planar cell polarity protein 1)
- BLM (BLM RecQ like helicase)
- CYREN (cell cycle regulator of NHEJ)
- POLA2 (DNA polymerase alpha 2, accessory subunit)
- TRAPPC14 (trafficking protein particle complex subunit 14)
- SALL2 (spalt like transcription factor 2)
- MAMLD1 (mastermind like domain containing 1)
- TAF5 (TATA-box binding protein associated factor 5)
- CCNE1 (cyclin E1)
- WDR19 (WD repeat domain 19)
- DOLK (dolichol kinase)
- CBFA2T3 (CBFA2/RUNX1 partner transcriptional co-repressor 3)
- NAA38 (N-alpha-acetyltransferase 38, NatC auxiliary subunit)
- DTL (denticleless E3 ubiquitin protein ligase adapter)
- HDHD3 (haloacid dehalogenase like hydrolase domain containing 3)
- ADORA2B (adenosine A2b receptor)
- SUOX (sulfite oxidase)
- MOGS (mannosyl-oligosaccharide glucosidase)
- ZSCAN16 (zinc finger and SCAN domain containing 16)
- SMARCAL1 (SNF2 related chromatin remodeling annealing helicase 1)
- TRAPPC12 (trafficking protein particle complex subunit 12)
- PRIM1 (DNA primase subunit 1)
- IRF2 (interferon regulatory factor 2)
- ZIC1 (Zic family zinc finger 1)
- EFNA4 (ephrin A4)
- ZC3H4 (zinc finger CCCH-type containing 4)
- NDST2 (N-deacetylase and N-sulfotransferase 2)
- PTCD2 (pentatricopeptide repeat domain 2)
- METTL4 (methyltransferase 4, N6-adenosine)
- KLF11 (KLF transcription factor 11)
- CHORDC1 (cysteine and histidine rich domain containing 1)
- CIAO3 (cytosolic iron-sulfur assembly component 3)
- THNSL1 (threonine synthase like 1)
- MSX1 (msh homeobox 1)
- CDC73 (cell division cycle 73)
- PPP1R13L (protein phosphatase 1 regulatory subunit 13 like)
- LOC100287590
- TMEM127 (transmembrane protein 127)
- ZCCHC2 (zinc finger CCHC-type containing 2)
- SBNO2 (strawberry notch homolog 2)
- KRI1 (KRI1 homolog)
- MRPS31 (mitochondrial ribosomal protein S31)
- ZNF232 (zinc finger protein 232)
- CYBC1 (cytochrome b-245 chaperone 1)
- C2CD2 (C2 calcium dependent domain containing 2)
- SLC2A10 (solute carrier family 2 member 10)
- CCDC15 (coiled-coil domain containing 15)
- S100PBP (S100P binding protein)
- PAGR1 (PAXIP1 associated glutamate rich protein 1)
- PRR15L (proline rich 15 like)
- MPDZ (multiple PDZ domain crumbs cell polarity complex component)
- CEBPA (CCAAT enhancer binding protein alpha)
- TUT7 (terminal uridylyl transferase 7)
- RNF121 (ring finger protein 121)
- FAM86B1 (family with sequence similarity 86 member B1 (gene/pseudogene))
- METTL1 (methyltransferase 1, tRNA methylguanosine)
- KRCC1 (lysine rich coiled-coil 1)
- PREB (prolactin regulatory element binding)
- UBL4A (ubiquitin like 4A)
- NLK (nemo like kinase)
- FAN1 (FANCD2 and FANCI associated nuclease 1)
- GPR19 (G protein-coupled receptor 19)
- GOLGA3 (golgin A3)
- GPRC5C (G protein-coupled receptor class C group 5 member C)
- PPP1R10 (protein phosphatase 1 regulatory subunit 10)
- CCNE2 (cyclin E2)
